Organism: Homo sapiens
Source: Harmonizome dataset LINCS L1000 CMAP Signatures of Differentially Expressed Genes for Small Molecules
Set type: small molecule perturbation
Association: gene-small molecule associations by differential expression of gene following small molecule perturbation
Measurement: gene expression by L1000 assay

Increased expression (130):
- 1060P11.3
- ADAMDEC1 (ADAM like decysin 1)
- AMIGO2 (adhesion molecule with Ig like domain 2)
- ANPEP (alanyl aminopeptidase, membrane)
- APBB2 (amyloid beta precursor protein binding family B member 2)
- ARMCX1 (armadillo repeat containing X-linked 1)
- ATP11B (ATPase phospholipid transporting 11B (putative))
- AZGP1 (alpha-2-glycoprotein 1, zinc-binding)
- BEX4 (brain expressed X-linked 4)
- BUB1B (BUB1 mitotic checkpoint serine/threonine kinase B)
- C1orf56 (chromosome 1 open reading frame 56)
- CASP10 (caspase 10)
- CD24 (CD24 molecule)
- CD44 (CD44 molecule (IN blood group))
- CD74 (CD74 molecule)
- CDC16 (cell division cycle 16)
- CDC42EP3 (CDC42 effector protein 3)
- CDH6 (cadherin 6)
- CFDP1 (chromatin remodeling protein CFDP1)
- CLEC2B (C-type lectin domain family 2 member B)
- COG7 (component of oligomeric golgi complex 7)
- CORO1A (coronin 1A)
- CPE (carboxypeptidase E)
- CRABP1 (cellular retinoic acid binding protein 1)
- CRABP2 (cellular retinoic acid binding protein 2)
- CRYBG1 (crystallin beta-gamma domain containing 1)
- CXCL10 (C-X-C motif chemokine ligand 10)
- CXCR4 (C-X-C motif chemokine receptor 4)
- CYP4B1 (cytochrome P450 family 4 subfamily B member 1)
- DIPK1A (divergent protein kinase domain 1A)
- ENPP2 (ectonucleotide pyrophosphatase/phosphodiesterase 2)
- ESM1 (endothelial cell specific molecule 1)
- EXT1 (exostosin glycosyltransferase 1)
- FABP4 (fatty acid binding protein 4)
- FAM234B (family with sequence similarity 234 member B)
- FGL2 (fibrinogen like 2)
- FHL1 (four and a half LIM domains 1)
- FHOD3 (formin homology 2 domain containing 3)
- FILIP1L (filamin A interacting protein 1 like)
- FLT1 (fms related receptor tyrosine kinase 1)
- FRY (FRY microtubule binding protein)
- FSD1 (fibronectin type III and SPRY domain containing 1)
- FUT1 (fucosyltransferase 1 (H blood group))
- GALC (galactosylceramidase)
- GASK1B (golgi associated kinase 1B)
- GATA6 (GATA binding protein 6)
- GOLGA4 (golgin A4)
- GPR18 (G protein-coupled receptor 18)
- GSDMB (gasdermin B)
- GUSBP3 (GUSB pseudogene 3)
- H1-2 (H1.2 linker histone, cluster member)
- H2AZ2 (H2A.Z variant histone 2)
- HLA-DQA1 (major histocompatibility complex, class II, DQ alpha 1)
- HPGDS (hematopoietic prostaglandin D synthase)
- IDO1 (indoleamine 2,3-dioxygenase 1)
- IFI16 (interferon gamma inducible protein 16)
- IFNAR1 (interferon alpha and beta receptor subunit 1)
- IFT57 (intraflagellar transport 57)
- IGFBP7 (insulin like growth factor binding protein 7)
- IRAG2 (inositol 1,4,5-triphosphate receptor associated 2)
- ISOC1 (isochorismatase domain containing 1)
- ITGA4 (integrin subunit alpha 4)
- KDR (kinase insert domain receptor)
- LAMP3 (lysosome associated membrane protein 3)
- LMNB2 (lamin B2)
- LOC100505650
- LPAR6 (lysophosphatidic acid receptor 6)
- MEIS2 (Meis homeobox 2)
- MICAL1 (microtubule associated monooxygenase, calponin and LIM domain containing 1)
- MSMB (microseminoprotein beta)
- MTERF3 (mitochondrial transcription termination factor 3)
- NCAM1 (neural cell adhesion molecule 1)
- NEB (nebulin)
- NETO2 (neuropilin and tolloid like 2)
- NIBAN1 (niban apoptosis regulator 1)
- NPIPB3 (nuclear pore complex interacting protein family member B3)
- NR1H2 (nuclear receptor subfamily 1 group H member 2)
- NRP1 (neuropilin 1)
- NVL (nuclear VCP like)
- NXN (nucleoredoxin)
- PAFAH1B1 (platelet activating factor acetylhydrolase 1b regulatory subunit 1)
- PCDH7 (protocadherin 7)
- PEG10 (paternally expressed 10)
- PFN2 (profilin 2)
- PIK3CA (phosphatidylinositol-4,5-bisphosphate 3-kinase catalytic subunit alpha)
- PKD2 (polycystin 2, transient receptor potential cation channel)
- PLA2G4A (phospholipase A2 group IVA)
- PLCB1 (phospholipase C beta 1)
- PMM2 (phosphomannomutase 2)
- PPP2R3A (protein phosphatase 2 regulatory subunit B''alpha)
- PRUNE2 (prune homolog 2 with BCH domain)
- PTGER4 (prostaglandin E receptor 4)
- PYCARD (PYD and CARD domain containing)
- RAD21 (RAD21 cohesin complex component)
- RAPGEF5 (Rap guanine nucleotide exchange factor 5)
- RFNG (RFNG O-fucosylpeptide 3-beta-N-acetylglucosaminyltransferase)
- RFTN1 (raftlin, lipid raft linker 1)
- RGCC (regulator of cell cycle)
- RGS5 (regulator of G protein signaling 5)
- RIMS3 (regulating synaptic membrane exocytosis 3)
- RNH1 (ribonuclease/angiogenin inhibitor 1)
- RTN1 (reticulon 1)
- RTN2 (reticulon 2)
- S100A8 (S100 calcium binding protein A8)
- SCGB1D2 (secretoglobin family 1D member 2)
- SCGB2A1 (secretoglobin family 2A member 1)
- SFRP1 (secreted frizzled related protein 1)
- SHB (SH2 domain containing adaptor protein B)
- SNTB1 (syntrophin beta 1)
- SOX11 (SRY-box transcription factor 11)
- SRGN (serglycin)
- STAP1 (signal transducing adaptor family member 1)
- SYT1 (synaptotagmin 1)
- TCF4 (transcription factor 4)
- TCTA (T cell leukemia translocation altered)
- TFEC (transcription factor EC)
- THBS1 (thrombospondin 1)
- TIPARP (TCDD inducible poly(ADP-ribose) polymerase)
- TLE4 (TLE family member 4, transcriptional corepressor)
- TLK2 (tousled like kinase 2)
- TMEM35A (transmembrane protein 35A)
- TMSB15A (thymosin beta 15A)
- UBE2J1 (ubiquitin conjugating enzyme E2 J1)
- UBE2L6 (ubiquitin conjugating enzyme E2 L6)
- VTCN1 (V-set domain containing T cell activation inhibitor 1)
- WT1 (WT1 transcription factor)
- XIST (X inactive specific transcript)
- ZEB1 (zinc finger E-box binding homeobox 1)
- ZFP36 (ZFP36 zinc finger CCCH-type)
- ZNF91 (zinc finger protein 91)

Decreased expression (108):
ACTA2, AGR2, ALDOA, AMFR, ANP32B, ANXA5, APLP2, ARL6IP1, ATP6V0E1, B4GALT1, BNIP3L, BUD23, CALD1, CALM1, CCL18, CD99, CDKN3, CHL1, CPS1, CRIP1, CSGALNACT1, CSPG5, CSTB, CXCL8, CYBA,
DIRAS3, EIF1AY, EIF2S3, EPN2, F3, FAM222B, FGFR3, FOLR1, G0S2, GALNT1, GALNT2, GATM, GGPS1, GOLGA7, GPI, GRB14, GTF2H5, HES1, HOXC6, IGFBP3, ITPR3, JPT1, KRT10, KRT7, LAMC2,
LTBP1, MARCKSL1, MCOLN1, MSX1, MUC5B, NFIB, NINJ2, NPC2, NTS, PCDH9, PDGFA, PEBP1, PFKL, PFKP, PLOD2, PMEPA1, PPP3CA, PRSS2, PRSS3, PTGES, PTP4A1, RETREG3, RPL27A, RPL36AL, RPL37A,
RPS11, RPS26, RPS27L, RPS4Y1, S100A10, S100A11, S100A2, S100P, SECISBP2L, SEPTIN11, SET, SFN, SHLD2, SLC39A8, SLC4A4, SLIRP, SLPI, SMAD2, SORD, SPINK1, TCN1, TDG, TECR, TESC, TFF1,
TFF3, TOB1, TOM1L1, TOMM20, TSPAN13, TSPAN8, UAP1, YBX3

Gene list: BRD-K66707493_LAWSONE_HCC515_24.0_h_10.0_um
